# Gr Binding Potentiate Clusters GSE79426 1

Organism: Homo sapiens
Source: Enrichr library RNAseq Automatic GEO Signatures Human
Set type: genes differentially expressed between conditions of a GEO RNA-seq study

Up-regulated or higher (250):
ABHD2 ABTB2 ABTB3 ACSL1 ACSS1 ADGRF4 ADGRL1 AGFG2 AHNAK AKAP13 ALPP AMIGO3 ANGPTL4 ANKRD1 ANPEP APOL2 ARF6 ARRB1 ARRDC2 ATOH8 ATP1A1 B3GNT5 BAG3 BAIAP2 BCL9L
BIRC3 C1orf116 CALD1 CAMKK1 CAVIN2 CCN2 CCN4 CD109 CDC42EP3 CDH16 CDK19 CDKN1A CDKN1C CDR2L CEBPB CHST3 CIDEC CKB CMKLR2 CNR1 CORO2A CPEB4 CREB3L2 CSF3 CSRNP1
CYP4F3 DCUN1D3 DDIT4 DENND3 DNAJC15 DUSP1 DYNC2I1 EDN2 EDN3 EIF2AK3 ELF1 ELL2 EMP1 EMP2 ENTPD2 ENTPD6 EPB41L4B ERRFI1 ESYT2 ETNK2 F2RL1 F3 FAM222B FAM43A FGD4
FKBP5 FLVCR2 FNBP1L FOSL2 FOXO3 FRMD3 FSTL3 GADD45A GADD45B GALNT4 GAREM1 GLIS3 GRAMD4 HEG1 HELZ2 HIP1R HIPK2 HPCAL1 IFNGR1 IL6R IL6ST IMPDH1 INHBB IRAK3 IRS2
IRX3 ITGA5 ITGB4 ITPKC ITPRIP JCAD JPH2 KBTBD11 KCNG1 KCNJ11 KIAA0232 KIF13B KLF4 KLF6 KLF9 KLHL4 KRT7 KRT8 LAMA3 LHFPL2 LIFR LRRC8A LURAP1L MAP3K6 MAPKAPK2
MCL1 MEAF6 MICAL2 MLKL MMP15 MMP24 MOB3B MT1X MT2A MTSS2 MYEOV NAV2 NBEAL2 NBPF14 NBPF19 NDRG1 NEDD4 NFIA NFIB NFKBIA NIBAN2 NNMT NOL3 NOTCH2NLA NR1D2
NSG1 NT5DC3 OTULINL PACSIN2 PALM2AKAP2 PCSK5 PDK4 PDLIM1 PER1 PGM2L1 PIM3 PKP2 PLEKHA7 PLEKHG2 POU5F1 PPARGC1B PPL PPP1R14C PPP2CB PRKCD PROSER2 PRR15L PTGER4 PTGES PXN
PYGB RAB11FIP1 RASSF4 RBM20 RCOR1 RGS2 RHOB RHOBTB2 RHOU RIMBP3C RP11-438J1.1 RP11-529K1.3 RP11-96O20.4 RRAD RREB1 RTN4RL1 S100P S1PR3 SCNN1A SEC14L2 SERPINE1 SGK1 SGMS1 SHC1 SHROOM3
SLC16A12 SLC19A2 SLC22A5 SLC26A2 SLC39A14 SLC45A4 SLC6A19 SNAI2 SNN SOCS1 SOX13 SRGN ST3GAL1 STAC2 STARD13 STK17B STOM SYBU SYT2 TACC1 TANC2 TBC1D16 TBC1D8 TFCP2L1 TGFBR1
THBD THBS1 THRA TIPARP TIPE3 TLE3 TMEM164 TMEM43 TNS1 TNS2 TNS4 TOP1 TRIP10 TSC22D3 TSPYL2 TTC39C TUT4 UNC5B VASP ZBTB20 ZC3H12A ZFAND5 ZFP36 ZNF281 ZXDB

Down-regulated or lower (250):
IRS1, ZBTB5, LRRC8B, ATP13A3, DHX32, TNFAIP8, NHS, FLRT2, HNF1B, PMEPA1, PDE1C, TFAP2A, ATP2B1, TNFSF15, TM4SF18, OSGIN2, AC011043.1, TXNRD1, RNF19A, JUN, PTP4A1, ID2, PHLDA1, ST3GAL5, CLDN1,
ST6GAL2, ARHGAP29, XRCC2, GRAMD1B, FBXO30, GCLC, NR5A2, BAAT, CXCL1, RUNX1, HOXA3, LRRC8C, IER5L, WNT7B, KIF18A, KIRREL1, CCL2, ETV1, ALPK2, C5orf24, C6orf141, BDKRB2, SMAD3, AREG, EREG,
AKIRIN2, GCLM, IER2, VEGFC, PDE4B, CYP1B1, ID4, SLC4A7, ECT2, CXCL5, TNFAIP2, SP3, VAV3, BHLHE40, TRIML2, TP63, PTHLH, SERPINB9, TCIM, ZSWIM6, CPEB2, CEP20, ZNF624, SOX9, IGFBP3,
KLF10, DENND5B, STK17A, ZMIZ1, LIF, NAV3, PLCXD2, EDN1, ATP1B1, UNKL, ENC1, IRAK2, IL11, TUFT1, SEMA3A, SERTAD4, C8orf44-SGK3, IFRD1, PCED1B, EPHA2, RBMS2, JAG1, NOVA1, SAMD9, ZIC2,
DUSP4, CYP24A1, RP11-443P15.2, FST, AFAP1, NRG1, IER5, C3orf80, CCNYL1, SRXN1, DCBLD1, ARHGAP12, SNAP25, GDF15, BCL2A1, SLC40A1, PRAG1, BAMBI, GABRE, TM4SF20, USP12, SOCS5, THSD1, SHH, DRAM1,
TGIF1, C1GALT1, KIAA1217, PTGS2, CSF1, RBM24, CXCL8, ASF1A, NR3C1, SLC25A37, IBTK, SRC, MAP3K8, SINHCAF, EXO1, NUAK1, MYOCD, FOXA1, ACKR3, LONRF2, STAMBPL1, DRD1, SNAPC1, EIF4G2, TRIM6,
CHST11, PDE7B, GCNT2, SPCS2P4, TRIM16L, MFHAS1, ARRDC3, GLS, GPRC5A, ZSWIM4, NEIL3, INSIG1, RIPK2, ALX4, ARL4C, PLOD2, SIM2, NFE2L2, PLAU, NFAT5, MACIR, OSGIN1, SYTL2, HHEX, COXFA4,
HES1, MAFG, MORC4, AAK1, ETV5, BAZ2B, OSMR, NFKB2, RP5-862P8.2, PLPP3, DIO2, RPL27, IRF2BP2, ZBED5, EXT1, SERPINB1, IFFO2, NRIP1, MYO10, PDLIM5, SMOX, ELF3, HJURP, SPRED1, HMOX1,
NCOA7, RHPN2, EHBP1, PLS1, SLC7A11, TLR6, SFMBT2, MARCHF4, IER3, RASSF10, RND1, BDNF, IFT81, AHR, POLE2, TANK, KRT80, CXCL14, MALT1, TGFB2, SYNE1, ST8SIA4, LRATD2, MID1, STEAP2,
TGFA, PNP, ANKEF1, NUAK2, PBX1, AVL9, POLD4, PLK2, ITPRID2, DKK1, UACA, AADAC, RPSAP48, MAFK, MAP3K14, GPRIN3, CCND3, RSPO3, MN1, GLI1, LHX1, DNMBP, CXXC5, SOWAHC, GCNT3

Study: GSE79426
